Set: A549 SELISISTAT 1ΜM 72H
Species: Homo sapiens
Database: Enrichr library Sciplex Drug Perturbation Signatures 2025
Set type: genes differentially expressed after treatment with a drug or compound
Resource: https://jaspar.elixir.no/

Up-regulated or higher (500):
ABCC3, ABCG2, ABI2, ACTN1, AGFG1, AHCYL2, AK1, AKAP12, AKT3, ALCAM, ALDH3A2, AMBRA1, ANKMY1, AOPEP, AP2A2, APP, AREL1, ARFGEF2, ARFGEF3, ARHGAP12, ARHGAP21, ARHGAP42, ARHGAP5, ARHGEF28, ARL15,
ARRB1, ASXL1, ASXL2, ATAD2B, ATG9A, ATP11B, ATP2A2, ATP2B1, ATP6V0A1, ATP9A, ATXN1, ATXN2, ATXN3, ATXN7, AVL9, AZIN1, B9D1, BAIAP2L1, BAZ2B, BCAP31, BCAS3, BICC1, BICRAL, BIRC6, BMPR1A,
BNIP3L, BPTF, BTBD10, C1RL, CA12, CAMK1D, CATSPERB, CCDC91, CCNJL, CD2AP, CD46, CD99L2, CDC42BPA, CDK12, CDR2, CEP350, CEP95, CHD7, CHGB, CLIP1, CLIP2, CLIP4, CLOCK, CNNM2, CNTNAP3,
CNTNAP3B, COP1, CP, CPEB2, CPEB4, CPLANE1, CPPED1, CPSF6, CRK, CRY1, CSGALNACT1, CST3, CUX1, CYBC1, CYP20A1, CYP24A1, DAPK1, DCAF1, DCAF7, DDX18, DDX42, DENND1B, DENND4A, DENND4C, DESI2,
DIP2C, DMXL2, DNAH14, DNAJC7, DNM1L, DOCK5, DOCK9, DPH6, DYNC2I1, DYRK1A, DZIP1, EAPP, EFNA5, EGLN1, EHBP1, EIF4B, ELL2, ELMO1, EMC10, ENAH, ENOSF1, ENSA, EPB41L5, EPS8, ERC1,
ERN1, ERRFI1, ESCO1, ESYT2, ETNK1, EXOC6, EYA4, EZR, FAM107B, FAM120C, FAM13B, FAM168B, FAM222B, FANCL, FBXL17, FBXO11, FBXO16, FBXW7, FBXW8, FCGBP, FER, FGA, FGL1, FHIT, FILIP1,
FLVCR1, FMNL2, FN1, FNBP1, FNDC3A, FOXO1, FOXP1, FRMD3, FUBP3, GALNT15, GIGYF2, GMDS, GOLGA4, GOLGB1, GPBP1, GPCPD1, GPD2, GPHN, GSE1, GSK3B, GTF2IRD2B, GULP1, H2AC6, HDAC8, HDLBP,
HEATR5A, HERC4, HILPDA, HIP1, HLCS, IARS1, IGFBP3, IL1R1, IL6R, IL6ST, ILKAP, ING5, INO80D, INVS, IQCJ-SCHIP1, IREB2, JMJD1C, KANK1, KAT6B, KATNIP, KDM3B, KDM5B, KIAA0232, KIAA0319, KIAA1217,
KIFC3, KLHDC10, KLHL42, KYNU, LGALS12, LGSN, LHFPL2, LIMCH1, LONP2, LPGAT1, LRBA, LRMDA, LRP6, LRPPRC, LSM14A, LUC7L3, MAML2, MAP3K14, MAP3K5, MAP4K5, MAPK6, MAPK8, MAU2, MBD5, MCTP1,
MEF2A, METTL16, MLH3, MLLT3, MNAT1, MNT, MON2, MORF4L1, MRRF, MTCL1, MTHFD1L, MTHFD2, MTUS1, MUC13, MUC5B, MYADM, MYO6, MYO9A, N4BP2L2, NACC2, NBAS, NBEA, NCOA1, NCOA6, NDRG1,
NECTIN3, NEDD4, NEK9, NFAT5, NFKBIZ, NFX1, NPEPPS, NPLOC4, NPTN, NR3C1, NRAS, NRG1, NSRP1, NTN4, NUDCD3, NUFIP2, OGA, OPHN1, ORC4, OSTM1, P4HA1, PABPC1, PAN3, PAPPA, PAQR5,
PARD3B, PARN, PCDH9, PCED1B, PCGF5, PCSK6, PDE1C, PDE7A, PDE8A, PDIA6, PFKP, PHAX, PHF3, PHLDB2, PHYKPL, PIK3CB, PIR, PKD1L2, PKN1, PLA2G4A, PLAUR, PLD3, PLEKHH2, PLOD2, PLPP1,
PMEPA1, PNKD, PNN, PPIB, PPP1R13B, PPP1R9A, PPP2R5C, PPP6C, PREPL, PRKAA1, PRKCSH, PRKN, PROSER2, PRPF3, PRPF6, PRPF8, PTBP2, PTBP3, PTPN11, PTPRJ, RAB11FIP3, RAB3GAP2, RAB6A, RAD23B, RALGAPA1,
RANBP17, RAPH1, RASSF3, RBFOX3, RBM23, RBM39, RBPJ, RBPMS, RDH10, REST, REV3L, RGS17, RHOA, RICTOR, RIMKLB, RNF115, RNF130, RNF149, RNF19A, RNF216, RNF217, ROCK2, RORA, RPAP2, RPL13A,
RPRD1A, RPS19, RSPRY1, RYK, SBF2, SCAF11, SCAPER, SCMH1, SCN9A, SEC24C, SEC31A, SENP6, SEPTIN6, SFTPA2, SH3D19, SHLD1, SIPA1L3, SLC16A1, SLC20A2, SLC22A3, SLC2A3, SLC35F5, SLC38A2, SLC38A9, SLC7A5,
SMAD2, SMAD3, SMC6, SMIM14, SMOC1, SMOX, SMURF1, SMYD3, SNAP25, SNX13, SNX6, SOCS5, SOS2, SOX4, SP3, SPACA6, SPAG1, SPATS2L, SPG21, SPRED1, SQSTM1, SREBF2, SRGAP1, SRSF4, SSH1,
SSR4, STAT3, STRN3, STT3B, STX1A, SUCO, SUMF1, SUMF2, SUMO2, SUPT6H, SVIL, SYT1, TACC2, TAF15, TANC2, TAOK3, TBC1D5, TBC1D8, TBCK, TCEA1, TENT2, TESC, TFPI, TGFBI, TGFBR1,
TGFBR2, THSD4, THSD7A, TJP1, TM4SF20, TMC5, TMEM156, TMEM165, TMEM248, TMPRSS4, TNFRSF21, TOGARAM1, TOP1, TPD52, TRAF3, TRERF1, TTC28, TXNDC15, TXNRD1, UBA6, UBE2H, UBE2N, UBE3D, UBR4, ULK2,
UNC13A, UNK, USP33, USP40, USP54, USP9X, USPL1, UTRN, UTY, VAPB, VDAC2, VEGFC, VPS35L, VPS50, VPS54, WASL, WDFY3, WDR36, WDR45B, WDR70, WIPF2, WSB1, WWOX, WWP1, XPC,
XPO1, XPOT, XRN2, YAP1, YME1L1, YWHAG, YWHAQ, YWHAZ, ZBTB20, ZBTB35, ZBTB44, ZC3H14, ZFHX3, ZNF148, ZNF251, ZNF33A, ZNF33B, ZNF451, ZNF609, ZNF638, ZNF644, ZNF84, ZSCAN5A, ZSWIM7, ZZEF1

Down-regulated or lower (499):
AMOTL1, RPS12, ZNF280D, MLXIP, NCOA3, MAST4, RPLP0, LMTK2, NIPSNAP1, RPL27, MCM4, APBB2, TUBA1B, PIGO, ALDH3A1, SNX8, TAF3, EPRS1, ZDHHC17, NBDY, RPL10A, ARID2, USP34, THRB, EPB41L1,
RIC8B, EREG, DPEP2, MACO1, PAPOLA, WDHD1, DNMBP, TEAD1, AKR1C1, VEZT, HM13, SLC25A2, GAPDH, ATG7, PUS7, ANP32B, MFHAS1, IP6K1, FLNA, BUD23, CEMIP, FANCA, PRC1, UNC13B, CEACAM6,
UBA1, ATAD2, MTREX, KRT7, RPS5, ABTB3, SLX4IP, CPLX2, EMSY, YWHAE, CTBP2, ASPM, TAOK1, P3H4, MLEC, VCL, NSMCE2, PUM1, CENPF, GALNT2, PCNX2, GLG1, DIPK1A, ZCCHC7, RPS21,
DHDDS, DGLUCY, GPATCH4, EIF4G3, TLK2, BTN3A3, HEATR5B, PSMD8, HELLS, HSP90AA1, CDK6, NUP107, MAPK8IP3, DDX52, SUCLG2, PCSK5, AHCYL1, PDE4B, PLEC, PPP2R5E, HACD3, KHDC4, BSG, FTH1, RFX3,
ALDH1A1, IRF2BPL, ALDH3B1, NFIA, HJURP, ABCC5, NUP98, SFPQ, SNRPB, ASPH, GDI2, UBE2G1, PARD3, DCBLD2, MRPL13, RPS6, MCM8, MYCBP2, SORBS3, MEGF9, ITPK1, WWTR1, SH3PXD2B, RSL24D1, TPX2,
RPS3, RARRES1, LIN52, ARPC2, GALNT10, ATP13A3, IGF2BP3, LTBR, GTF2I, ACTG1, EPB41, PLP2, RPL7L1, PRNP, MGAT5, VIM, MAGI3, YWHAB, CAPNS1, DTL, PKM, CLNS1A, GALNT1, MAP3K21, TOP2A,
DYNC1H1, REPS1, CARMIL1, ADIPOR2, LEMD2, FUT8, ACAP2, PDE10A, RPLP1, PTBP1, XRCC5, RPL18, FNDC3B, TTLL10, SMAD6, DSPP, UQCRC2, RPH3AL, XRCC2, EIF4G1, TBCE, S100A10, SMU1, EPN2, ANXA2,
SSH2, NOP56, ADAM10, GATAD2A, MAGT1, DIAPH3, STK38, ZNF652, ELP3, ETF1, ITGA6, GSTCD, POTEF, TOPBP1, TMTC2, AIFM2, GCLM, INSR, SPAST, MRTFA, TUBB, CORO2A, VPS72, KRT81, RC3H1,
MELK, SLTM, RPL8, TAX1BP1, MYO1E, DIAPH2, NQO1, SRBD1, PRPF40A, FLNB, PA2G4, SSR2, NRCAM, GPR39, SERPINA2, CAPZA2, EIF4G2, GLE1, RNF43, PDCD6IP, ST3GAL3, AKR1C2, AFG2A, DST, SUFU,
ENO1, PLIN3, KRT18, VASP, CLASP1, NME1, ANXA4, AHCY, DGKG, IQGAP1, DNPEP, POLR1A, CARHSP1, SNRNP70, KIF13A, GPX2, BICD1, HACD2, IQCB1, PFN1, SEC11A, FBXO46, ABCC2, VPS13B, RUFY2,
RREB1, CLSPN, THOC2, VPS53, RSF1, ITSN2, NRIP1, PTMS, RPL19, EHMT1, RABGAP1L, NCEH1, PDCD4, TLE1, URI1, DAD1, BMPR2, EML4, POLR2A, ZNF791, ATXN7L1, SCD, UBE2R2, KDELR1, HSP90B1,
RPL38, CAMK2G, CMTM8, TMPO, RPN2, ABCC1, ANKH, CNKSR3, HSPA5, PDE4D, PRDX1, CDC27, ST3GAL2, ACACA, HDGF, MPRIP, COL4A4, COBL, CAPZB, TXN2, STARD7, TALDO1, MAP7, TP63, TKT,
EIF4EBP1, RPL37A, MGST1, R3HDM1, SACK1H, GTPBP4, PPP2R2A, KPNB1, CD44, SH3RF2, SLC12A2, CLTC, GPS1, RASAL2, FADS2, GOLM2, GSPT1, DNAJC10, AHNAK2, UBE2I, ATRX, CYP4F3, GATAD2B, ARHGAP11B, RABEP1,
MYBBP1A, FAT1, CPNE4, PLEKHA6, PARG, KANK2, EFCAB14, NCAPG2, NT5DC1, CALR, RBL1, PSMD12, AKR1B10, TASOR2, SEC23B, MKI67, SPATS2, PLCB1, JARID2, CEP112, CENPK, FAM193B, UBA2, DNM2, KIAA1958,
FGFR1, CPSF1, CHD4, EIF2B3, VKORC1L1, PRR11, PPP5C, UBL4A, CD109, INF2, PIK3C2A, EMC3, RHOBTB1, MED13, CCND1, EXT1, UGDH, MYO10, FOSL1, AKAP13, ACTN4, ERMP1, SLIT3, TUBB4B, ABCC4,
FIGN, ARHGAP26, GPATCH8, MYO9B, SNX14, NR6A1, CENPP, EIF5AL1, AP3B1, TTC7A, IQSEC2, COX6B1, SRRM2, CCDC88A, PRKCA, CADM2, ARHGAP35, PCYOX1, ATAD5, RBM25, VDAC1, CCNI, PSD3, CD63, SULF2,
CHD9, FOXA2, ADNP, VCP, PRRC2B, REEP3, PDE7B, PMS1, HECW1, UQCC1, FTL, HSPA4, BRI3BP, KRT8, RPL30, HUWE1, ECT2, EBPL, WDR73, CUEDC1, BRCA1, PRKDC, LIMS1, COMMD10, MCU,
DSTN, TBL1XR1, LMNA, EPB41L4A, OSBPL10, FAF1, ATOSA, SPTBN1, DCBLD1, TBC1D4, UBR5, LOC112694756, MAVS, LPCAT3, RPS29, CLU, PKD1, PLEKHA5, TCP11L1, IQCE, AKR1C3, GPC6, BRIP1, TNRC18, TMSB10,
PLEKHA7, FANCI, RNF103-CHMP3, SLC6A16, RPS16, KCNK5, NOC2L, AGR2, NLK, PLCB4, MYO18A, PRIM2, S100A4, S100A6, GRAMD1B, ZDHHC20, ERGIC1, WDR72, IMMP2L, IL18, FARP1, TPR, SUPT3H, CGGBP1, GRB2,
ANXA1, BLVRB, NUP214, PTGR1, CAMK2D, AMIGO2, GTF3C2, CDC123, PPCDC, MAP3K9, ITGAV, GCNT2, PPM1D, FKBP5, EIF3K, RHOT1, ITGB1, USO1, GNS, CELSR1, B4GALT5, CDC73, ZNF782, RPP38
